Gene list: CPC019 A375 6H-BRD-K35424586-10.0
Species: Homo sapiens
Database: Enrichr library LINCS L1000 Chem Pert
Set type: genes differentially expressed after treatment with a drug or compound
Resource: https://clue.io/

Up-regulated or higher (78):
- PLK1 (polo like kinase 1)
- BCR (BCR activator of RhoGEF and GTPase)
- ZNF783 (zinc finger protein 783)
- ARHGEF6 (Rac/Cdc42 guanine nucleotide exchange factor 6)
- NAV2 (neuron navigator 2)
- HNRNPH3 (heterogeneous nuclear ribonucleoprotein H3)
- ATF1 (activating transcription factor 1)
- FNDC4 (fibronectin type III domain containing 4)
- IL27RA (interleukin 27 receptor subunit alpha)
- CARMIL1 (capping protein regulator and myosin 1 linker 1)
- FUBP1 (far upstream element binding protein 1)
- FLAD1 (flavin adenine dinucleotide synthetase 1)
- HHEX (hematopoietically expressed homeobox)
- NOP14-AS1 (NOP14 antisense RNA 1)
- AQP1 (aquaporin 1 (Colton blood group))
- ATXN2L (ataxin 2 like)
- CYP4B1 (cytochrome P450 family 4 subfamily B member 1)
- LCN2 (lipocalin 2)
- CAP2 (cyclase associated actin cytoskeleton regulatory protein 2)
- HES1 (hes family bHLH transcription factor 1)
- APOOL (apolipoprotein O like)
- EIF1AX (eukaryotic translation initiation factor 1A X-linked)
- AKTIP (AKT interacting protein)
- COPS8 (COP9 signalosome subunit 8)
- APOE (apolipoprotein E)
- ITSN1 (intersectin 1)
- CENPN (centromere protein N)
- EI24 (EI24 autophagy associated transmembrane protein)
- CNOT8 (CCR4-NOT transcription complex subunit 8)
- ACOX1 (acyl-CoA oxidase 1)
- MAPKBP1 (mitogen-activated protein kinase binding protein 1)
- GYPA (glycophorin A (MNS blood group))
- REX1BD (required for excision 1-B domain containing)
- TM4SF1 (transmembrane 4 L six family member 1)
- PVRIG (PVR related immunoglobulin domain containing)
- GYS1 (glycogen synthase 1)
- IDS (iduronate 2-sulfatase)
- CCND1 (cyclin D1)
- ZNHIT2 (zinc finger HIT-type containing 2)
- FBXL12 (F-box and leucine rich repeat protein 12)
- GAPDH (glyceraldehyde-3-phosphate dehydrogenase)
- NR0B1 (nuclear receptor subfamily 0 group B member 1)
- GATA3 (GATA binding protein 3)
- ADCY2 (adenylate cyclase 2)
- CD80 (CD80 molecule)
- CLCA2 (chloride channel accessory 2)
- STX1A (syntaxin 1A)
- QTGAL (queuosine-tRNA galactosyltransferase)
- NPBWR2 (neuropeptides B and W receptor 2)
- KIF5C (kinesin family member 5C)
- CHD7 (chromodomain helicase DNA binding protein 7)
- RAC2 (Rac family small GTPase 2)
- COPZ2 (coat protein complex I subunit zeta 2)
- OLFML2B (olfactomedin like 2B)
- B4GALT7 (beta-1,4-galactosyltransferase 7)
- AGRN (agrin)
- CCL19 (C-C motif chemokine ligand 19)
- COLGALT2 (collagen beta(1-O)galactosyltransferase 2)
- CASKIN2 (CASK interacting protein 2)
- AKAP13 (A-kinase anchoring protein 13)
- CAPN10 (calpain 10)
- NPHP4 (nephrocystin 4)
- EHMT1 (euchromatic histone lysine methyltransferase 1)
- CASR (calcium sensing receptor)
- IL12A (interleukin 12A)
- RBM6 (RNA binding motif protein 6)
- AURKA (aurora kinase A)
- CDC42SE1 (CDC42 small effector 1)
- RRAGA (Ras related GTP binding A)
- PPP2R5D (protein phosphatase 2 regulatory subunit B'delta)
- MIF (macrophage migration inhibitory factor)
- HLTF (helicase like transcription factor)
- RETREG2 (reticulophagy regulator family member 2)
- NR0B2 (nuclear receptor subfamily 0 group B member 2)
- SHC1 (SHC adaptor protein 1)
- IL16 (interleukin 16)
- EIF2S2 (eukaryotic translation initiation factor 2 subunit beta)
- AOX1 (aldehyde oxidase 1)

Down-regulated or lower (18):
- ATP5F1D (ATP synthase F1 subunit delta)
- DTNB (dystrobrevin beta)
- FBN1 (fibrillin 1)
- FHL2 (four and a half LIM domains 2)
- GDI2 (GDP dissociation inhibitor 2)
- HJURP (Holliday junction recognition protein)
- IQCH (IQ motif containing H)
- ITCH (itchy E3 ubiquitin protein ligase)
- LINC01565 (long independently transcribed non-coding RNA 1565)
- LMX1B (LIM homeobox transcription factor 1 beta)
- MPZL1 (myelin protein zero like 1)
- PPID (peptidylprolyl isomerase D)
- PTPN13 (protein tyrosine phosphatase non-receptor type 13)
- RFX5 (regulatory factor X5)
- RPS5 (ribosomal protein S5)
- SYT11 (synaptotagmin 11)
- UBE3C (ubiquitin protein ligase E3C)
- ZFAND5 (zinc finger AN1-type containing 5)
